Organism: Homo sapiens
Source: Harmonizome dataset Carcinogenome Chemical Perturbation Carcinogenicity Signatures
Set type: small molecule perturbation
Association: gene-small molecule perturbation associations by differential expression of gene following small molecule perturbation
Measurement: gene expression by L1000 assay

Increased expression (7):
SLC37A4 MICALL1 NUCB2 CCL2 TLR4 RRS1 LYRM1

Decreased expression (9):
- OXA1L (OXA1L mitochondrial inner membrane insertase)
- HACD3 (3-hydroxyacyl-CoA dehydratase 3)
- GOLT1B (golgi transport 1B)
- TUBB6 (tubulin beta 6 class V)
- GADD45B (growth arrest and DNA damage inducible beta)
- CLPX (caseinolytic mitochondrial matrix peptidase chaperone subunit X)
- CIAPIN1 (cytokine induced apoptosis inhibitor 1)
- DECR1 (2,4-dienoyl-CoA reductase 1)
- ERC2 (ELKS/RAB6-interacting/CAST family member 2)

Set: CRCGN016_MCF10A.TP53.M_24H:A03
DMSO perturbation at 24 h in MCF10A.TP53.M (Carcinogenome)
